TWF2
Homo sapiens, Enrichr library LINCS L1000 CRISPR KO Consensus Sigs

Set type: genes differentially expressed after knockdown, knockout, mutation or overexpression of the named gene
Resource: https://maayanlab.cloud/sigcom-lincs/#/Download

Up-regulated or higher (247):
AEBP1, PFKFB3, LPCAT1, SLC25A5, AQP3, SFTPA2, SFTPB, NID1, BAX, CLDN1, CANX, KANK2, CYP24A1, KLF4, NEFM, COL1A2, CTSG, FKBP5, ARL14, CTNNAL1, MS4A3, LARP1, PNN, LUM, MYO1B,
TCIM, SOCS2, ADA2, SERPINA1, SLC4A4, CUX1, VCL, RRAD, HAL, GALC, RUNX1T1, HSPB8, CHP1, GCH1, IFI6, CDIPT, COL3A1, SLC27A2, SMAD3, SERPINB4, ZBTB35, MT1G, DHCR24, RNASE3, IFI27,
MGP, AKR1B10, FUT1, HIRA, LRRC59, CAV1, ELANE, NINL, C1S, S100P, PDAP1, CLC, CACNA2D2, CEACAM8, KRT19, AZU1, ATF7IP, PLBD1, TBL1X, ABCA3, TSPYL5, MTF2, SLC39A14, FOSB, DEFA4,
KCNJ16, STK26, FGB, MAGEA11, MID1IP1, ADAMTS5, RPS26, ADIPOR2, EXT1, BHMT2, S100A12, GPRC5A, IFITM1, NETO2, MGLL, BMP2, DNMT3A, SIK1, MAGEA12, ANXA3, CITED2, COL6A2, EGFR, ALDH3A2, THSD7A,
COL6A1, IFI44L, GDPD5, PTGER4, FXYD2, ISG15, KCNK3, LAMP3, RPN2, PAPSS2, LAPTM4B, CPA3, AKR1C2, ZBTB16, ROBO1, RPS4Y1, AGTR1, ADAR, ALPL, SLC1A1, GPX3, COXFA4L2, PELI2, STOM, EEF1A2,
ALOX5AP, CYP4B1, HSPA1A, GJA1, PCSK6, RXYLT1, IFI44, MMP3, IL33R, LAMP1, PGD, P3H2, UCP2, FGFR1, KDM5D, FZD5, AKR1C1, PDIA3, BTG1, PARD3, LY6E, EDN3, MMP1, FASN, PVALB,
MAGEA4, WFDC1, ORM1, NRCAM, MAGEA6, FAM222B, FGG, SERPINB2, ASS1, ASL, SFTPC, EZR, ZC3HAV1, RBMS1, LMO4, PCSK5, RBPMS, TBX2, YME1L1, BRD4, MX1, CYB5R3, GSTA1, ENPP2, CEBPA,
PHACTR2, TUBB6, FNDC3B, IRS2, FLRT3, MAGEA3, ALDOB, RNASE2, ADGRE5, STAR, CEACAM6, CES1, CYP4F3, C7, CAV2, MT1E, MKNK2, SFTPD, IRAK1, CDA, YTHDF1, CPM, GNA11, NUDT9, PTPRK,
EGFL6, FOSL2, RHOB, SLC3A1, NXN, COBLL1, HGF, BAMBI, C4BPA, PRTN3, SCNN1A, CYFIP2, ELOVL4, HEPH, ARG1, MT1F, SLC24A3, MPO, CXCL6, GATAD2A, COL4A3, MATN2, STON1, ABCG2, FGFR3,
SLC6A14, ENPEP, CXCL1, GAREM1, KLF9, GPI, MMP10, JADE1, DLC1, CRELD2, MT1M, TENT5A, EIF5B, POU4F1, DDX42, EMP2, MGAM, INSR, NDNF, SULT1C2, PDGFA, NEBL

Down-regulated or lower (244):
AASDHPPT, ABHD6, ACTN2, ADIPOQ, ADM, ADO, AIF1, AK5, ALCAM, AMPD1, ANPEP, AP1S2, APOD, ARF4, ARL6IP5, ARPP19, ASF1A, AZGP1, BHLHE41, BNIP3, BTBD1, C3, CA12, CAMK2N1, CAP2,
CAPG, CCR5, CD200, CD300A, CD36, CD48, CD52, CD86, CD9, CITED1, CLDN3, CLDN4, CLDN8, CLEC2B, COL10A1, COL11A1, COMMD8, COMP, CPNE1, CPVL, CRBN, CRNKL1, CSRP3, CTNND1, CX3CR1,
DALRD3, DDN, DEGS1, DNM3, DOCK4, DOK5, DSP, DYNC1LI1, ECI2, ELK3, ENC1, ENO3, ESR1, EVI2A, F13A1, F2RL1, FABP4, FABP7, FAM162A, FAP, FBXL2, FBXO28, FCER1A, FCGR2B, FCGR2C,
FEZ1, FEZ2, FKBP1B, FNTA, FOXG1, FRMD4B, FRZB, FTH1, GALNT6, GAS1, GCA, GFAP, GNG10, GNL3, GPRC5B, GPX1, GSTO1, GYPC, GZMK, HEXB, HEY1, HIGD1A, HK2, HLA-DQA1, HMGCS2,
HSBP1, IFNGR2, IFRD2, IMPDH2, IPO13, IQGAP2, IRF4, KCTD12, KIF5C, KLHL2, KRCC1, KRT14, KRT15, KRT23, LAMP2, LAMP5, LAT2, LGALS1, LMO2, LPAR6, LPXN, LST1, LY86, LY96, LYZ,
LZTFL1, MANF, MARCKSL1, MB, MBP, MEF2C, METTL18, MFAP3L, MGAT2, MLLT11, MMD, MUC16, MUC5B, MYBPC1, MYH2, MYL1, MYL2, MYL6B, MYOT, MYOZ1, NCK1, NDFIP1, NDUFA5, NDUFB1, NEK4,
NIPSNAP2, NRGN, NRN1, NSL1, NTRK2, NUAK1, NVL, P4HA1, PADI2, PBX1, PDCD4, PDGFRL, PDLIM3, PDP1, PEA15, PEG3, PIP, PJA2, PKIA, PLAT, PLCB1, PLIN1, PLXNC1, PODXL, PPBP,
PPP1R2, PRDX3, PRKAR2B, PROM1, PRR5L, PSMD10, PSRC1, PYCARD, RAB33A, RAP2A, RASGRP3, RGS4, RTN1, RTN3, SCAND1, SCGB1D2, SCGB2A2, SEMA3C, SFRP4, SH3BGR, SHTN1, SIPA1L1, SIRT3, SKP1, SLN,
SMPX, SNCA, SOX10, SOX9, SP3, SPRY1, SRI, SS18L2, ST6GALNAC2, ST6GALNAC5, STAB1, STEAP1, SUB1, SUCLA2, TCAP, TF, TFF1, TFF3, THBS1, THBS2, THYN1, TIMM8B, TIPRL, TMEM158, TNFSF4,
TNNC2, TNNI1, TNNI2, TOX3, TSC22D1, TUBA1A, TWF2, TXNDC9, TXNIP, UBA3, UBE2N, UROS, VAV3, VCAN, VSIG4, WASHC3, WDR82, XYLT1, ZNF91
